Organism: Homo sapiens
Source: Enrichr library LINCS L1000 Chem Pert
Set type: genes differentially expressed after treatment with a drug or compound
Resource: https://clue.io/

Up-regulated or higher (44):
- ABCC2 (ATP binding cassette subfamily C member 2)
- ADAMTS8 (ADAM metallopeptidase with thrombospondin type 1 motif 8)
- ADCK2 (aarF domain containing kinase 2)
- AIMP1 (aminoacyl tRNA synthetase complex interacting multifunctional protein 1)
- API5 (apoptosis inhibitor 5)
- ARHGAP33 (Rho GTPase activating protein 33)
- ARHGAP35 (Rho GTPase activating protein 35)
- ARL2BP (ARF like GTPase 2 binding protein)
- ATG3 (autophagy related 3)
- BAIAP2 (BAR/IMD domain containing adaptor protein 2)
- CASP6 (caspase 6)
- CSN1S1 (casein alpha s1)
- CSN2 (casein beta)
- CTAGE1 (cutaneous T cell lymphoma-associated antigen 1)
- CYP2R1 (cytochrome P450 family 2 subfamily R member 1)
- DICER1 (dicer 1, ribonuclease III)
- EFCAB11 (EF-hand calcium binding domain 11)
- EIF1AX (eukaryotic translation initiation factor 1A X-linked)
- EN1 (engrailed homeobox 1)
- EPAS1 (endothelial PAS domain protein 1)
- ERLIN1 (ER lipid raft associated 1)
- GLP1R (glucagon like peptide 1 receptor)
- GNB1L (G protein subunit beta 1 like)
- GPC1 (glypican 1)
- HERC6 (HECT and RLD domain containing E3 ubiquitin protein ligase family member 6)
- HSP90B1 (heat shock protein 90 beta family member 1)
- HSPH1 (heat shock protein family H (Hsp110) member 1)
- HTR1B (5-hydroxytryptamine receptor 1B)
- IDH2 (isocitrate dehydrogenase (NADP(+)) 2)
- ITGB5 (integrin subunit beta 5)
- ITIH4 (inter-alpha-trypsin inhibitor heavy chain 4)
- KRT8P12 (keratin 8 pseudogene 12)
- MELK (maternal embryonic leucine zipper kinase)
- MFNG (MFNG O-fucosylpeptide 3-beta-N-acetylglucosaminyltransferase)
- MIF (macrophage migration inhibitory factor)
- MPC2 (mitochondrial pyruvate carrier 2)
- NRP1 (neuropilin 1)
- PHGDH (phosphoglycerate dehydrogenase)
- PRKD3 (protein kinase D3)
- RAB11B (RAB11B, member RAS oncogene family)
- SUB1 (SUB1 regulator of transcription)
- TCF3 (transcription factor 3)
- UBXN4 (UBX domain protein 4)
- ZNF586 (zinc finger protein 586)

Down-regulated or lower (88):
ABHD2 ACTL7A ADAM5 AFF1 AKTIP ALDH7A1 ANGPT2 APC2 ARHGAP33 ASCL1 ATG5 ATOSB ATP6V0C B3GNT3 BAZ2A BNC2 BPIFA1 BTBD3 CCKBR CCL5 CCNB2 CCND2 CCP110 CD320 CDK1
CDK10 CGREF1 CIAPIN1 CLCNKB COLGALT2 CPA2 CSK CTNND1 CTSS CXCL2 DENR DHX9 DNAH3 DSP DUSP4 DYRK2 EI24 EIF5A ELK4 EMX1 EXTL1 FGA FRMPD1 FUBP1 GABRR2
GDI2 GFAP GNG5 HESX1 HLA-DMA HS3ST3A1 INKA2 KBTBD11 KEAP1 LEPR LINC01565 LRP10 MAP2K2 MEIS3P1 MTMR7 NR0B1 NR0B2 NRG1 NRIP1 NRP2 NSDHL NSUN5 OR10J1 PLEKHH3 PPP1R14B
PSG3 RAB11FIP2 RASGRP2 RFX1 RPA2 SHTN1 STAT5B TOMM34 USP14 XK ZNF821 ZNF83 ZNF862

Gene set: CPC018 PHH 24H-puromycin hydrochloride-10.0
